Organism: Rattus norvegicus
Source: Enrichr library DrugMatrix
Set type: genes differentially expressed in rat or human cells and tissues after a compound
Resource: https://ntp.niehs.nih.gov/drugmatrix/

Up-regulated or higher (288):
Hmga2, Qki, Tcf4, Acad8, Popdc2, Bag1, Rpl6, Cpt1b, Pln, Fyttd1, Cycs, Mmp2, Smad5, Hectd1, Sms, Copb2, Isg20l1, Tcea3, Higd2a, Pts, Hnrnpk, Ap1s2, Txndc12, Casq2, Swi5,
Gyg1, Pde2a, Cpt2, Fmc1, Ran, Capn15, Selenop, Dsp, Sypl1, Hrg, Sod2, Tmem14c, Dlat, Sert1, Pbsn, Bcap31, Retreg1, Akt2, Col4a5, Faap24, Card19, Ugp2, Hp1bp3, Ppp4r3a, Banf1,
Akr7a3, Tceal9, Ndufb10, Lix1l, Hipk1, Pacsin2, Lyve1, Phlda3, Ube2b, Ak3, Vps51, Pcsk6, Rps19, Nipsnap1, Timm23, Fez2, Tmem184b, Igfbp3, Atp5pb, Bzw1, Papss1, Me3, Gfm1, Cabcoco1, Fth1,
Pdia3, Ckm, Dcn, Psma6, Fam162a, Sorbs1, Cyb5a, Mgat3, Selenof, Idh3g, Pde4dip, Cs, Babam2, Psma1, Atp5mf, Son, Stard7, Raly, Spink8, Dapk1, Mgp, Acsl1, Tsc22d1, Sdhd, Tnni3k,
Prdx2, Klhl7, Galnt11, Hibadh, Fzd5, Sars1, Clta, Copa, Mcee, Pacc1, Asgr2, Pgk1, Pla2g5, Hmgn3, Fblim1, Fam120a, Canx, Bola3, Mrps23, Grpel1, Perp, Golga7, Atp5mc2, Fabp4, Gadd45a,
Postn, Lypla1, Hltf, Usp14, Ciao2b, Hspa5, Cox6a2, Cox5a, Adora3, Wnk1, Hadhb, Gpcpd1, Tmem222, Gdi2, Dusp11, Nedd4, Mmrn2, Ppp1cc, Mag, Eif3a, Cpd, Sdhb, Kmt5a, Tmed2, Npc2,
Dstn, Fkbp1a, Mylk3, Mgmt, Pcsk7, Alpk3, Strn4, Suclg1, Idh3a, Ivns1abp, Ldhal1, Grn, Mrpl11, Hand1, Slc4a1ap, Sccpdh, Cav1, Glod5, Gclm, Pitrm1, Timp4, Vdr, Inhbe, Arf5, Ddx6,
Mtus1, Vipr1, Atosb, Pgap6, Emc2, Ppif, Kcnt1, Hspe1, Dusp3, Cox7b, Mccc1, Tmod1, Src, Tfg, Nploc4, Cbr4, Cidea, Chst10, Enc1, Slc25a3, Isca1, Galnt2, Smim7, Get4, Lhfpl6,
Eif5b-ps1, Hspa4, Sdcbp, Cox15, Coq3, Sparc, Hspb8, P2rx2, Tpm4, Ghdc, Nptxr, Cxcl11, Nnt, Pcmtd2, Ndufv2, Slc12a7, Tpm1, Ndufs6, Tmem41a, Fyco1, Tob2, Zfp638, Dao, Schip1, Mat2b,
Pdcd6, Spag9, Uqcrh, Dhrs11, Ccng1, Il6st, Man1c1, Dmac1, Akt1, Akr1b1, Sorbs2, Acot13, Grp, Tmed4, Tns1, Cdkn1a, Nlgn2, Acadm, Srsf5, Actr10, Brd2, Pklr, Anxa5, Csrp3, Trim63,
Manf, Cyp1b1, Isoc2b, Rbbp7, Mef2a, Wipf3, Cd36, Krcc1, Ibsp, Kmt2b, Ldha, Ndufb5, Ilk, Amhr2, Arf4, Srrm2, Aasdhppt, Scp2, Araf, Pdss2, Echs1, Nrep, Plpp7, Ndrg4, Slain2,
Nme2, Chpt1, Chchd3, Tacr1, Btbd1, Fhl2, Srsf11, Spop, Samm50, Penk, Tcp11l2, Retsat, Ybx1

Down-regulated or lower (312):
Acaa2 Acads Acat1 Acta1 Acta2 Actn2 Adam15 Adamts1 Adgre5 Adra1b Agl Agrn Akr1a1 Alad Alas2 Aldh3a2 Anapc5 Anp32e Aoc3 Apoo Aqp7 Arhgap21 Arhgef7 Arid2 Atp1b1
Atp5f1a Atp5f1c Atp5f1d Atp5mc1 Atp5mc3 Atp5po Babam1 Bag3 Bckdhb Btf3 Btg2 C13h1orf115 Calm3 Cavin1 Cavin2 Cavin3 Ccdc141 Ccl2 Ccl6 Ccni Cd63 Cd74 Cdc42 Cdc50a Cdh13
Cipc Cisd1 Cisd3 Clic5 Clpp Col2a1 Col6a3 Cops9 Copz1 Coq7 Cox14 Cox8b Crat Cryab Csde1 Cstb Cuta Cxcl12 Ddit4l Decr1 Degs1 Dlc1 Dlgap2 Doc2g Dus1l
Dync1li2 Ece1 Ednra Eef1b2 Eef1g Egln1 Ehd1 Ehd2 Eif2s1 Eif3g Eif5 Emc10 Fam111a Fam98a Fbh1 Fbxw5 Fgl2 Fhl1 Fitm1 Flna Folr1 Fos Fundc1 G0s2 Gbe1
Gda Gnb1 Gpc1 Gpx3 Gstp1 Habp4 Hao2 Hbs1l Hhatl Hip1r Hmgn1 Hnrnpm Hrc Hspa8 Hspb3 Hspb7 Htra3 Icam1 Icam2 Ier2 Igfbp5 Immt Itga7 Itgb1bp2 Itm2c
Itpa Ivd Junb Jup Kcna2 Kcnk3 Kgd4 Klf4 Klf6 Pnp Laptm4b Ldhb Lman1 Lmcd1 LOC100910973 LOC690109 Ltbp4 Lypla2 Macrod1 Mapk6 Mavs Mcrip2 Mfge8 Mfn2 Mif
Mrfap1 Mrpl16 Mrpl4 Mrpl43 Mrps35 Msl2 Msrb1 Mybpc3 Myl3 Nap1l4 Naxe Ndufa10l1 Ndufa3 Ndufa5 Ndufaf8 Ndufb11 Ndufb7 Ndufb8 Ndufs7 Nfib Nr0b2 Ntmt1 Nudt4 Obscn Otud4
Palm2akap2 Park7 Pcbp1 Pccb Pck1 Pdlim3 Pecr Pgam1 Phospho1 Pkig Pkp2 Plac8 Plcg1 Plk2 Pmpca Ppa1 Ppp1ca Ppp1r14c Ppp1r18 Ppp2cb Prkar1a Prkd2 Prph Psma4 Psmb10
Psmd2 Psme1 Psme2 Ptgis Puf60 Pxmp2 Rack1 Ramp2 Rbm10 Rbpms RGD1561181 RGD1564906 Rhoa Rnasek Rnf10 Rnf7 Rnpep Rpl21 Rpl23 Rpl32 Rpl39 Rps10 Rps11 Rps17 Rps20
Rps3a Rps8 Rpsa Rrad RT1-Da Rtl8a S100a16 S100a9 Sec31a Selenoh Selenow Septin9 Serbp1 Serf2 Serpina3c Sgcb Sh3bgr Slc16a1 Slc25a30 Slc25a4 Sln Smap2 Snrpb Snx3 Sparcl1
Sptbn1 Ssr2 St3gal6 Stmn1 Stt3b Sub1 Dst Sumo3 Tagln2 Tcp1 Tfam Tfrc Tgm2 Timm13 Timm17a Tjp1 Tle5 Tmed9 Tmem134 Tmem147 Tmem38a Tmem50a Tmem65 Tnfrsf12a Tnfsf12
Tnni3 Tpbg Tpm2 Tprg1l Tpt1 Trap1 Trappc2 Tsc22d4 Tspan3 Ttn Tubb4b Txn1 Txnip Ube2r2 Ube2z Ubl3 Ubqln4 Uqcc2 Urod Usp28 Vamp5 Vdac2 Vdac3 Vegfa Vim
Vwf Wdr1 Wdr83os Xirp1 Xpo7 Ybx3 Zbtb7a Zeb1 Zfand6 Zfp36 Zfp36l1 Zfx

Set: Daunorubicin-3.25 mg/kg in Saline-Rat-Heart-1d
